Organism: Homo sapiens
Source: Enrichr library LINCS L1000 Chem Pert
Set type: genes differentially expressed after treatment with a drug or compound
Resource: https://clue.io/

Up-regulated or higher (13):
ADD3, ALCAM, BEX3, CXCL8, DUSP4, FOSL1, FOXG1, IER3, NFKBIA, RGCC, SLC39A8, TFPI2, UGT2B28

Down-regulated or lower (21):
- INSIG1 (insulin induced gene 1)
- MCAM (melanoma cell adhesion molecule)
- CDKN1B (cyclin dependent kinase inhibitor 1B)
- CXCL11 (C-X-C motif chemokine ligand 11)
- LDLRAD4 (low density lipoprotein receptor class A domain containing 4)
- CADM1 (cell adhesion molecule 1)
- CLU (clusterin)
- HOXA5 (homeobox A5)
- ID3 (inhibitor of DNA binding 3)
- FZD7 (frizzled class receptor 7)
- LPAR6 (lysophosphatidic acid receptor 6)
- SESN1 (sestrin 1)
- COBLL1 (cordon-bleu WH2 repeat protein like 1)
- NREP (neuronal regeneration related protein)
- NRIP1 (nuclear receptor interacting protein 1)
- FRY (FRY microtubule binding protein)
- TCF4 (transcription factor 4)
- RNH1 (ribonuclease/angiogenin inhibitor 1)
- SULF1 (sulfatase 1)
- PDGFA (platelet derived growth factor subunit A)
- GADD45B (growth arrest and DNA damage inducible beta)

Set: LJP006 BT20 3H-THZ-2-98-01-10
